Organism: Mus musculus (genes given as human orthologs)
Source: ChEA3 benchmark signatures
Content: genes that go down after a single transcription factor is knocked out, knocked down or overexpressed (GEO study)

Genes (182):
A2M, ACP6, ADAMTS6, ADGRF2P, ADM, ALKBH6, ANKK1, ANKRD37, ARHGAP29, BBS10, BHLHE40, BMP2K, BNIP3, CABLES2, CALHM4, CBR3, CCND2, CCNG2, CERKL, CFAP69, CFP, CIBAR1, CKLF, COXFA4L2, CYP11A1,
CYYR1, DDIT4, DLGAP2, DLL1, DNAJB9, DNMT3L, DPY19L2, DPYSL2, EGLN1, EGLN3, EID2, EIF2AK2, ELMOD1, EREG, ERO1A, FAM162A, FAM171B, FBXL17, FICD, FOXP1, FRAT1, G2E3, GFOD2, GGH, GJC3,
GLUL, GM2A, GPC3, H1-0, H2AC4, H4C11, HAPLN3, HK2, HMCES, HOTTIP, IER3, IER5, IFT70B, IGFBP2, INMT, JAM2, KCNJ4, KDM3A, KIF23, KLF4, KRT19, KRTAP6-3, LDHA, LEFTY1, LHPP,
LOX, LPAR4, LRRC10, LRRD1, LY6E, LY75, MAD2L1BP, MAGI2, MEIG1, MEIOB, MGARP, MGST3, MIR184, MIR216B, MIR302B, MIR382, MIX23, MKS1, MOV10, MPC1, MUCL3, MYH15, MYL1, MYRF, NAF1,
NDRG1, NR0B1, NR5A2, NSUN6, P4HA1, PCYT1B, PDE4D, PDP2, PFKFB3, PFKL, PFKP, PGK1, PGK2, PGM2, PIM2, PKP2, PLA2G1B, PLEKHA2, PLPPR4, PLS3, POLR2J, PPP2R5B, PPT2, PRELID2, PRL,
PRMT8, PSME2, RAPH1, RASGRP3, RCN1, RCOR2, REST, RGS9BP, RIC8B, RIGI, RIPPLY1, RPP25, RPS19, SAA4, SALL1, SAT2, SAXO1, SEMA4F, SH3GL2, SH3YL1, SLC16A3, SLC28A1, SLC35A3, SLC46A2, SLC6A1,
SLC7A9, SMS, SNAP29, SNAPC1, SNORD37, SOD2, SPRR2B, SRRD, STC2, STMN2, STX16, STYXL2, SULT1C2, TDO2, TET2, TFPI, THRB, TMEM123, TPI1, TRH, TRIM13, TRPV1, TSPYL1, UBE2J2, UBTD2,
UPP1, XRCC4, ZBTB49, ZCCHC10, ZCCHC12, ZIC2, ZIC5

Experiment: SATB1 OE MOUSE GSE17490 CREEDSID GENE 2218 DOWN
